Organism: Mus musculus
Source: Enrichr library RNAseq Automatic GEO Signatures Mouse
Set type: genes differentially expressed between conditions of a GEO RNA-seq study

Up-regulated or higher (250):
6430548M08Rik, Ablim3, Abtb3, AC245272.1, Ace2, Ada, Add2, Als2cl, Ankle1, Anks6, Anxa11, Ap1m2, Arhgap40, Arhgef4, Atg2a, Atp6v0a2, B430305J03Rik, Bcat1, Bloc1s2-ps, Bnip3l-ps, Borcs8, Btnl10, C030048H21Rik, Calml3, Ccdc187,
Ccdc9b, Cdc14b, Cdk5rap2, Cfap61, Chaf1a, Chmp2a, Clcn7, Clic3, Clock, Cops6, Cpa4, Crybg2, Ctdsp2-ps, Cyb561d2, Cyp3a13, Cyp4f39, Cysrt1, Dbil5, Dbndd1, Dcaf4, Dedd2, Def8, Defb4, Defb8, Dennd2c,
Dgkq, Dhcr7, Dock6, Dohh, Dsp, Duox1, Duoxa1, Dync1h1, E4f1, Eif1ad, Eif2b2, Eipr1, Ephx3, Epn3, Evpl, Fam229b, Fam25a, Fanca, Fhip1a, Focad, G6pdx, Gba1, Gba2, Gdpd3, Get3,
Gfod2, Gjb6, Glrx, Glt28d2, Gm10146, Gm14921, GM15440, Gm15725, Gm16574, GM21798, Gm4149, Gm4617, Gm5417, Gm5884, Gm7887, Gm8741, Gphn, Gpsm1, Greb1, Grhl3, Gsta2, Gsta4, Guca1a, H2ac23, H2aj,
Hebp2, Hspa1b, Huwe1, Iglon5, Il22ra1, Il36a, Il36b, Ints11, Kank1, Kbtbd4, Kctd4, Klk12, Klk8, Kprp, Krt13, Krt14, Krt78, L1cam, Lad1, Lce1h, Lce1k, Lce3a, Lce3b, Llph-ps2, Lnx1,
Lpar5, Lpin2, Lpin3, Lrrc20, Ly6d, Ly6g6e, Lynx1, Lyrm1, Lyrm9, Map2k3, Map3k6, Map3k8, Mapk14, Micos13, Mif, Mindy3, Mink1, Mocos, Mpi, Mroh6, Mrpl23, Mthfr, Myo5b, Myzap, Nav1,
Nbeal2, Ndufb2, Neu3, Niban2, Nkpd1, Npcd, Nubp1, Oser1, P2ry2, Pcdh1, Pcsk7, Pdlim2, Perm1, Pgam1-ps2, Phgr1, Phldb3, Piezo1, Pin4-ps, Pla2g4d, Plcd1, Plcg1, Plcxd1, Pld1, Plekhn1, Plpp1,
Pnma5, Pnpla6, Polr2i, Ppif, Ppl, Ptprf, Pycard, Rab25, Ranbp10, Rbpj-ps3, Rhbg, Ripor3, Rnf223, Rnf225, Rpl10-ps6, Rpl14-ps1, Rpl17-ps5, Rpl36-ps12, Rpl37rt, Rpl41, Rps4l, Rxfp1, Sars1, Scrib, Sdcbp2,
Septin5, Sergef, Serpinb8, Sfrp4, Sh3gl1, Sin3b, Slc16a14, Slc27a4, Slc37a2, Slc6a8, Slurp1, Spink5, Sptbn2, Stoml3, Szt2, Tbc1d9, Tdrd1, Tk1, Tlcd3a, Tmc6, Tmed2b, Tmem125, Tmem181b-ps, Tmem40, Tmem63b,
Tmem72, Tmprss13, Tnpo2, Tom1, Trrap, Tulp1, Uaca, Ube2o, Uba52, Uchl3, Unc45a, Vps53, Vsig10l, Wdr24, Wfdc12, Wfdc5, Wnt4, Xrcc3, Zbed6, Zbtb17, Zbtb32, Zfp335, Zfp598, Zfp692, Zzef1

Down-regulated or lower (250):
Igsf5, Kctd12, Pctp, Vps37d, Rps15a-ps7, Gm9892, Gm14017, Asph, Ccni, Smim14, Nfix, AI467606, Septin1, Pxn, Evl, Mdk, Ube2e3, Smarcd1, Isg20, Ftl1, Arfgap3, Prr15l, Rab15, Selenon, Capsl,
Sgms2, Clic6, Hoxb8, Olfm4, Prr12, Rida, Slc12a2, Ncmap, Pced1b, Plcl2, Mgat4b, Tgoln1, Cx3cl1, Gprc5c, Krt8, Khk, Rnf128, Agr2, Chad, Fam174b, Zfpm1, Gm12669, Tsc22d4, Lfng, Sfrp1,
Wfdc2, Ica1, Flot2, Clip2, Akr1b7, Lrrc26, Synpo, Pdzrn4, Sqor, Wipf1, Dusp6, Kdelr1, Fut4, Smarcd3, Asah1, Mgat3, Rgs3, Yipf4, Pou2af3, Arl8a, Camk2n1, Cxcl17, H2-DMb1, Cnp, Clic4,
Ppp1r9b, Tmsb10, Adh7, Eid1, Nrep, Tspan8, Tgfb3, Pygb, Unc119, Tmem9, Pllp, Tceal9, Fer1l4, Mpz, Zfp395, Ces1e, Phf1, Vps26a, Tmem176b, Sack1e, Cables1, Spats2l, Adra2b, Iqgap2, Cdc42ep3,
Pros1, Zfp503, Elmo1, Id4, Sf3a2, Naga, Vamp2, Klf2, mt-Nd6, Plekhb1, Pdgfa, Muc5b, Rgma, Tsc22d1, Oat, Agtrap, Agfg2, Tex261, Zfp703, Gm8203, Galnt4, Scand1, Ehbp1, G3bp2, Marcks,
Ppp1r3c, Trim3, Calm2, Otos, Wnt11, Tspan13, Gm20481, Pcdhga8, Avil, Cd82, Dhrs13, Adra2a, Tmem176a, Tmem98, Fbxl4, Cbx3, Rnf14, Cpq, Nyap1, Rab4a, Rpsa-ps10, 4933407L21Rik, Cracr2b, Entpd2, Ssbp4,
Acsf2, D630039A03Rik, Srd5a1, Rhoc, Zfp422, Ncam1, Ankrd40, Muc5ac, Hexa, Rassf3, Gm10401, Ctso, Arfip1, Exosc6, Tnfsf12, Ogfrl1, Rgl3, Mpc1-ps, Creb3l4, Eif1b, Aph1c, Ern2, Foxa2, Foxa3, GM26602,
Oaz2, Atp1b1, Cxadr, Rnf146, Gpr27, Slc35a1, Upk2, Dpy19l3, Il7, Cuedc2, 2810459M11Rik, Ltbp2, Golm1, Vill, Bbc3, Rab12, Sdc2, Krt18, Rhbdl3, Camk1, Rsbn1, Gpa33, Pcdh8, Pbx2, Cblb,
Slc44a4, Tspan12, Zfp580, Spock2, Dap, Stxbp6, Lgi2, Fcgbp, Tnk1, Fam241a, Atn1, Ppm1h, Extl2, Hid1, Cplx2, Pigt, Cbln1, Lmo4, Mims2, Prom1, Prag1, Eif4e3, Rassf6, Slc35a3, Ctdsp1,
Cmtm3, Akr1c13, Gm2541, Spata13, Gpd1l, Plekha3, Tceal8, GM9747, Rfk, Mlph, Igfbp3, Anxa11, Adamdec1, Gm9797, Itm2c, Bri3, Pls1, Pdpn, Hap1, Trp53i11, Zfp36l2, Ccl21a, Spred2, Arl6ip5, Zbed3

Gene set: Rna Total Vagina 6J GSE122591 2
Study: GSE122591
